BRD-K95760042_2512-0754_HT29_6.0_h_10.0_um
Homo sapiens, Harmonizome dataset LINCS L1000 CMAP Signatures of Differentially Expressed Genes for Small Molecules

Set type: small molecule perturbation
Association: gene-small molecule associations by differential expression of gene following small molecule perturbation
Measurement: gene expression by L1000 assay

Increased expression (12):
TNFSF10, SLC16A7, 1060P11.3, KRT6A, FBLN1, COL3A1, KRT6B, GSTA4, XYLT1, TLK2, ALDH1A2, ME1

Decreased expression (14):
- BCAT1 (branched chain amino acid transaminase 1)
- LYZ (lysozyme)
- CLC (Charcot-Leyden crystal galectin)
- STXBP2 (syntaxin binding protein 2)
- TFRC (transferrin receptor)
- ADD3 (adducin 3)
- ASPH (aspartate beta-hydroxylase)
- ZNF423 (zinc finger protein 423)
- ACAT2 (acetyl-CoA acetyltransferase 2)
- DHCR24 (24-dehydrocholesterol reductase)
- ROBO1 (roundabout guidance receptor 1)
- FHL1 (four and a half LIM domains 1)
- GMDS (GDP-mannose 4,6-dehydratase)
- COL1A1 (collagen type I alpha 1 chain)
